CPC006 HT29 24H-BRD-K73261812-10.0
Homo sapiens, Enrichr library LINCS L1000 Chem Pert

Set type: genes differentially expressed after treatment with a drug or compound
Resource: https://clue.io/

Up-regulated or higher (133):
ABCA1, ABCD3, ABHD6, ABI2, ACTG1, ADD3, ADH5, ADRA2A, ADRA2B, ADSL, AK2, ALG12, ANKMY1, ANP32A, AOX1, AP2S1, APOC4, APOL3, APOOL, APRT, ASGR2, ASH1L, ASRGL1, ATAD2, ATP6V0C,
ATP6V1C1, AVIL, BCL6, BNC2, BRCA2, BTBD2, BTF3P11, C2CD5, C5, CASP10, CBLL1, CCDC30, CCL25, CCL4, CD81, CDC14A, CDC27, CDH3, CDHR1, CEP76, CLN5, CPA4, CPD, CRTC3, CRY2,
CUL9, DCAF10, DCAF11, DDX31, DICER1, DNAH9, DNAJB4, DNAJC6, DNASE1L2, DYNC2LI1, EPS8, ETV2, FBXO11, FBXO9, FUBP1, GATA1, GRID2, GYS1, H2BC8, HDC, HEY1, HSD17B11, HUS1, INF2, IPO7,
IPPK, ITGB5, JUN, KBTBD11, KLHL26, KLHL27, KNG1, MAIP1, MAPKBP1, MARS1, MOG, MRM1, MSX1, MVB12B, NAV2, NMT1, NOS3, NPBWR2, NPRL3, OGT, OR10J1, P2RY13, PAX4, PCNA, PLCE1,
PMP22, PPARG, PPFIBP2, PPIA, PRNP, PROS1, PTGDR, RARB, RBM15B, RRP8, RTN3, SDHAF3, SNCA, SORBS1, ST8SIA3, STX1A, TAX1BP1, TBC1D1, TFEB, THRA, TJAP1, TRAPPC3, TRIM13, UTP25, YIPF1,
ZNF33B, ZNF783, ZNF79, ZNHIT2, ZNHIT6, ZPBP, ZSCAN12, ZYX

Down-regulated or lower (90):
GNB3, SLC2A6, ARL1, CADM4, ALDOB, DAXX, DTNA, BBS7, CAPRIN2, CNIH1, UTP25, BMP15, GNPDA1, BMP5, ARHGAP28, DNAJC1, ATP5MJ, AMH, CDK10, STK25, GRK3, STAT5B, ESRRA, EED, ALAD,
RASA1, COL5A1, WASF3, CD47, IFNA2, CA12, CPNE1, DSG2, CRK, NOTCH1, HMGCS1, CD84, PRKACB, DR1, OXCT1, CRISP3, RXYLT1, DTNB, BATF, ARHGEF2, GFI1B, GMIP, TFDP1, CR2, CD86,
ASB1, PRKCD, RPN1, TIMM17B, AHNAK, FERMT2, ITGB5, BBS4, GTF2A1, FBN1, BTC, DEGS1, NPC1, RPL39L, ZC2HC1C, SUGCT, HAMP, ELF5, ASPH, PRKACA, LSR, ESS2, BRAP, EGFR, CDKL5,
TGFBR2, HROB, PLEKHH3, PSME2, HAVCR1, FUBP1, ERG28, COL4A6, CCND3, ANKRD36BP2, RBM6, DPP6, MYL9, NFX1, ARIH2
